Organism: Homo sapiens
Source: Enrichr library RNAseq Automatic GEO Signatures Human
Set type: genes differentially expressed between conditions of a GEO RNA-seq study

Up-regulated or higher (250):
HDAC11, UACA, SERPINB8, CAMSAP2, COL24A1, DSC2, MCTP1, SESTD1, RGMA, NBPF20, BICC1, CDKN1A, ILDR2, CDC42EP3, IL6ST, CD14, AC007325.2, MIER2, GLIS3, KCTD14, SMPDL3A, RHOB, KYNU, MAFB, GCH1,
WASHC2A, SPECC1, STKLD1, SCML1, ANKRD13D, GAA, MTARC2, OAF, SMARCD3, MTCL3, MFSD2A, POTEH, FOLH1, HTR7P1, GPX1, UBE2E3, TICAM2, ZNF804A, PTGS1, FER, DES, MS4A6A, RAB39A, CBX6, PRKCA,
TRPS1, SDAD1P1, EVI2A, PAQR7, IFI27L2, FHIP1A, TRPC1, ARL15, DRAM1, STAC3, HLA-DRB3, CLCN1, H4C9, FAM131B, RPL32P1, TEX15, GDF15, UGGT2, RBMS2, PTPRU, NKIRAS2, CFD, STK3, UNC13B, PHLDA3,
CTSB, MEIS3, ZNF385A, EXPH5, EGR1, LONRF3, SCNN1A, TPD52L1, FZD1, PLXDC2, CADM3, CPNE4, S1PR3, CD300E, SNX16, HOMER3, WDR41, AC010980.2, GREM2, CERS3, NDRG1, RPL9P8, SHTN1, CCR1, RP13-726E6.2,
CTSZ, OTUB2, AC013461.1, CTIF, CXCL3, SPIDR, SMAD6, AK4, VSTM4, TPBG, SLC27A6, EVA1B, CD300LF, TENM4, ANXA5, LAMC1, TRIM36, PNKD, TRIM8, ADAMTS2, DENND1A, FST, RNASE4, IGF2BP2, ZNF702P,
QKI, OR52L2P, TIMP2, SLC7A7, FAM124A, RNF130, ARRB1, SPATA18, REEP3, C1orf115, SPARC, DCBLD2, CPE, SCUBE2, PCDHGA7, CTB-52I2.4, GOLM1, AC007040.11, LRP1, NHSL1, CLEC3B, CPM, APLP2, SORD2P, DPYSL3,
CFH, PLAG1, ZNF271P, HMOX1, LRRC71, SLC2A13, RUFY4, ZEB2, HEYL, CYP27A1, FBN2, ANKRD50, SH3BGR, PSAP, EVI5, GPR63, SEC16B, KLF4, CFAP221, NAGA, GATM, DENND6B, DLG4, LRRC2, CD68,
SCARB2, ST3GAL6, AC105052.1, PLEKHA5, PLCB1, RP11-213G2.1, PRAMEF19, AIFM3, ZNF697, ACRBP, HTR7, KRT12, TMEM33, ADAMTS17, LDLRAD3, RNF217, EMP3, RP11-848G14.2, NEK3, SNX30, TMEM86A, NEU1, EXOC6B, PLXNB2, RP11-568K15.1,
ADIPOQ, CYP1B1, DCHS1, PELI2, EMILIN2, STAB1, ST14, H2AC13, IFI30, CTNNA1, CPVL, SGIP1, NMNAT2, KRT80, RSPO2, NFKBIZ, FAM114A1, CD86, CAVIN3, HTR1B, NPC2, TMTC1, ZBTB47, SIAE, SLC67A1-AS,
LTBR, ADAMTSL4, PRRG1, DZIP1, TMEM167A, LRRC24, RP11-497H16.7, RASSF8, WI2-1896O14.1, FTCDNL1, MITF, NDN, TIMP1, CD1D, TMTC2, CD44, CDK18, CST3, OTOA, AP1S2, JPH4, TJP2, TSPAN12, VCAN, MAGI3

Down-regulated or lower (250):
ABCB4 AC233755.1 ACAD8 ADAMTS7P1 ADAMTS7P4 ADARB1 AEBP1 AGFG2 AK8 ANAPC1 AOC3 ATP6V1G2-DDX39B BACH2 BAIAP3 BCAS4 BCL7A BEST3 BLK BLNK BMP3 BTLA C3orf52 CABP4 CCDC141 CD19
CD22 CD320 CD72 CD79A CD79B CD96 CDC25B CDHR3 CEP78 CFAP73 CH17-60O17.5 CLEC20A CLIC3 COBL COL19A1 CORO2B CPNE6 CR2 CTAGE15 CTC-429P9.4 CXCR3 CXCR5 CYGB DASS-161H22.6 DBNDD1
DNAH10 DOK7 DTX1 EBF1 ELFN2 ELL3 EPHB4 ESPN FADS3 FBXL13 FBXO10 FBXW5 FCRL2 FCRL5 FCRLA GDF11 GNG7 GOLGA2P5 GPR17 GPR171 GPR25 GSDME GZMK HIP1R HRK
HSD17B8 IFNLR1 IGHD IGHG3 IGHJ3 IGHM IGHV1-2 IGHV1OR15-1 IGHV3-15 IGHV3-33 IGHV3-49 IGHV3-64 IGHV4-34 IGHV4-39 IGHV4-59 IGHV5-51 IGHV5-78 IGKJ3 IGKV1-12 IGKV1-16 IGKV1-33 IGKV1-8 IGKV1D-8 IGKV2-24 IGKV2-29
IGKV2D-28 IGKV2D-30 IGKV3-15 IGKV4-1 IGKV6D-21 IGLV1-47 IGLV2-11 IGLV2-14 IGLV2-18 IGLV2-5 IGLV3-1 IGLV3-19 IGLV3-27 IGLV4-3 IGLV4-60 IGLV4-69 IGLV5-37 IGLV7-43 IGLV7-46 IL5RA INTS15 IRF4 IZUMO1 KCNH8 KIR3DL1
KLC2 KLHDC4 KLHL33 KRT5 L1TD1 LAIR2 LARGE2 LCN10 LCN6 LCN8 MATK MCHR1 MMP11 MOXD1 MZB1 NAP1L4 NDFIP2 NELFCD NFATC3 NFATC4 NIBAN3 NPIPB15 NPM1P25 NPTX1 NXPH4
ORMDL3 OSBPL10 P2RX5 PARP16 PAX5 PDCD1 PIGB PIK3C2B PKNOX1 PLA2G6 PLEKHF1 PLEKHG1 PLPP5 PMEPA1 PNOC POU2AF1 POU4F1 PPP1R12B PRCD PRSS33 PVRIG PWP2 QRSL1 RAG1 RAG2
RALGPS2 RANGRF RASAL1 RASIP1 RGPD1 RGPD2 RHOH RIMS3 ROR1 RP11-12J10.3 RP11-294C11.4 RP11-321E2.5 RP11-529K1.3 RPAIN RPL23AP47 SAMD10 SCN3A SEPTIN1 SESN2 SFXN1 SGCE SGSM3 SHISAL2A SIGLEC8 SIT1
SLC12A3 SLC25A42 SLC25A45 SLC44A4 SLF1 SMG6 SMPD3 SNX22 SNX25 SNX29P1 SNX29P2 SP140 SPIB SPPL2B STAMBPL1 SUMO1P1 SYVN1 TBC1D3D TCF3 TCL1A TCL1B TLE1 TNFRSF13C TNFRSF17 TNXA
TOP6BL TOX2 TPD52 TPPP TRAF2 TRAV27 TRAV5 TRBV7-8 TRIB2 TRIM39 TRPM6 TSPAN13 TTC24 USP11 USP20 VIT VPREB1 VPREB3 WRAP73 YPEL1 ZCCHC7 ZHX2 ZNF48 ZNF839 ZNF860

Gene set: Myelomonocytic Donors Bone Marrow GSE102312 1
Study: GSE102312
